# MCF7 SL-327 1ΜM 24H

Organism: Homo sapiens
Source: Enrichr library Sciplex Drug Perturbation Signatures 2025
Set type: genes differentially expressed after treatment with a drug or compound
Resource: https://jaspar.elixir.no/

Up-regulated or higher (497):
AATF, ABCA5, ABCC5, ACADVL, ADAM17, ADAMTS19, ADAMTS9, ADAR, ADCY1, AEBP2, AFF4, AMZ1, ANKMY1, ANKRD13D, ANKRD17, ANKS1B, ANO10, ANXA6, APPL2, ARHGAP24, ARHGAP26, ARHGAP35, ARHGEF12, ARHGEF2, ARID2,
ARIH1, ARL15, ARTN, ASH1L, ASTN2, ASXL2, ATAD2B, ATOSA, ATP2C1, ATP5F1B, ATP6V0B, ATP9B, ATRX, ATXN7, AURKAIP1, AVL9, BABAM2, BACE1, BAG3, BARD1, BASP1, BAZ2B, BBS9, BCAR3, BCAS4,
BCL2L1, BCLAF3, BIRC6, BLTP1, BMPR2, BPTF, BRAF, BRD3, CACNA1D, CADM1, CALCR, CALM1, CALM2, CAMK2G, CCDC91, CCSER1, CCT4, CDC27, CDC42BPA, CDK13, CDYL, CEMIP2, CEP192, CEP290, CEP350,
CERS2, CERS4, CFAP161, CHLSN, CHSY1, CLIP1, CMBL, CNOT1, CNOT4, COA8, COBLL1, COL12A1, COP1, COPB1, COX6B1, COX7A2, CPA6, CPSF2, CRCP, CRY1, CRYBG1, CSDE1, CTBP2, CTNNA1, CTNND2,
CUL1, CUL3, CXXC5, DAPK3, DBI, DCAF5, DCDC2, DDAH1, DDIT4, DIP2B, DMXL2, DNAJC15, DSPP, DSTN, ECPAS, EEA1, EEIG1, EHMT1, EIF2AK2, EIF4A2, EIF4G3, EIF5, ELAPOR1, ELOVL2, ELP2,
EMC2, EML5, ENTREP1, EPB41L5, EPS15, ERBB4, ERC1, ERP29, ESR1, ESYT2, ETNK1, EVL, EXOC2, EXOC5, EXOC6B, FAM91A1, FBP1, FLII, FLNB, FRMD3, FRMD8, FRYL, FUS, G2E3, GAPVD1,
GATA3, GBE1, GIGYF2, GLCE, GLRA3, GNAS, GNB1, GNGT1, GOLGB1, GOLPH3L, GPATCH2L, GPC6, GPRC5A, GREB1L, GRHL2, GRIK5, GSTM3, GTF3A, H2AC6, H3C4, H4C8, HEATR5A, HECA, HECTD1, HECTD2,
HERC4, HIPK3, HMGXB4, HNRNPA2B1, HNRNPL, HOOK2, HP1BP3, HS2ST1, HS6ST1, HS6ST3, HSPA9, HSPB1, HUWE1, IARS2, IFI6, IFITM3, IGFBP5, IGSF3, INPP5F, IP6K1, IPO7, IRAK1, IRF2BPL, ISOC1, ITPR2,
ITPRID2, JAK1, JAK2, JMJD1C, KAT6B, KAZN, KCMF1, KDM4B, KIAA1191, KIF21A, KIF3A, KIF5B, KLF6, KLHDC3, KLK11, KMT2C, KPNA1, KRIT1, KRT18, KRT19, KRT8, LARGE1, LARP1, LGALS12, LGALS3,
LMBR1, LRBA, LRMDA, LRP1B, LRRC1, LTBP1, LURAP1L, MACF1, MACROD2, MAGI3, MALRD1, MAN1A1, MAP2K2, MAP4, MAPK14, MAPK8, MARCHF7, MAST2, MAST4, MBOAT1, MCPH1, MED15, MED27, MEIS1, MIA3,
MLEC, MMP16, MPG, MPHOSPH10, MPHOSPH8, MSI2, MTRFR, MUSK, MYB, MYCBP2, MYL12B, MYO5C, MYO6, MYOF, MYRIP, N4BP2L2, NAA38, NBEA, NCAM2, NCOA1, NCOR1, NFYC, NIBAN2, NINJ1, NIPBL,
NISCH, NKTR, NLK, NOL9, NOS1AP, NPC1, NR2F2, NRCAM, NRG3, NSMCE4A, NXNL2, OSGIN2, P2RX4, PACS1, PALLD, PARD3B, PARD6B, PATJ, PAXIP1, PBX1, PCDH7, PCF11, PCGF3, PCYOX1, PDCD4,
PEBP1, PHC3, PHF21A, PHTF2, PIK3C2A, PITPNA, PLCXD3, PLXDC2, POGZ, POLR2B, PPM1E, PPP1CB, PPP2R2A, PREX1, PRRC2B, PRXL2A, PSMA3, PSMA4, PSMD1, PTBP2, PTPN13, PTPRG, PUM2, PXDN, QPRT,
QTMAN, R3HDM1, RABEP1, RABGAP1, RABGAP1L, RAD21, RAD51B, RALGAPA1, RALGAPA2, RAP1B, RAPH1, RASAL2, RASGEF1B, RBM15, RBM4, RBM5, RC3H1, RDH11, RET, RFX3, RGS6, RHOB, RHOBTB3, RMND1, RNF115,
RNF213, ROCK1, ROCK2, RXRA, SAMD12, SCD, SEC31A, SEC63, SELENBP1, SEPTIN11, SET, SFXN2, SH3BP5, SIPA1L1, SKIL, SLC19A2, SLC24A3, SLC25A25, SLC2A1, SLC30A5, SLC35E1, SLC35F5, SLC38A1, SLC38A2, SLC39A1,
SLC39A6, SLC3A2, SLC6A14, SLC7A2, SLMAP, SMAD2, SMCR8, SMIM44, SMYD3, SOS1, SPAG9, SPDEF, SPECC1, SPG11, SPG7, SPINT2, SPIRE1, SPNS1, SQLE, SRGAP1, ST6GALNAC2, STARD10, STARD13, STAT2, STC2,
STK38, STRN3, SUFU, SULF2, SUPT3H, SYNGAP1, SYT1, SYTL4, TAB2, TAF2, TAF7, TANC2, TAOK1, TBC1D5, TBC1D9, TBCA, TBK1, TBX2, TCAF1, TCF25, TENM3, TENT4A, TGIF1, THOC2, THRAP3,
TIMMDC1, TINCR, TM7SF2, TM7SF3, TMEM120B, TMEM135, TMEM245, TMEM50B, TMEM64, TMF1, TMPRSS4, TMUB1, TNRC18, TNRC6B, TOB1, TOM1L2, TOP2A, TPD52L1, TRAFD1, TRERF1, TRIM24, TRIP11, TRPM7, TSC2, TTC17,
TTC6, TUBGCP2, TULP4, TXNIP, UBE2E1, UBE2R2, UBE3A, UBL3, UBN2, UBR5, UBTD2, UBXN2A, UGDH, ULK1, UPF3B, URB1, USP42, USP8, UST, VAC14, VPS51, VPS53, VTI1A, VWA8, WAC,
WARS2, WASHC4, WBP1L, WIPI1, WWOX, XBP1, YBX1, YEATS2, YWHAZ, YY1, ZBTB7A, ZC3H14, ZC3HAV1, ZFAND6, ZFYVE16, ZHX3, ZMYM2, ZMYND11, ZMYND8, ZNF217, ZNF346, ZRANB1

Down-regulated or lower (500):
ABHD3, ABL1, ACAD9, ACBD3, ACTG1, ACTN4, ADGRG6, AGAP1, AGAP3, AGR2, AHCTF1, AK1, AKAP9, ANKFY1, ANKIB1, ANKRD11, ANKRD23, ANLN, AP3D1, APBB2, APP, APPBP2, ARFGEF1, ARHGAP12, ARID1B,
ARID4B, ARID5B, ARPC2, ASAP2, ASCC3, ATAD2, ATIC, ATP2A2, ATP2B4, ATP5F1E, ATP5MG, ATP9A, ATRAID, AZIN1, B4GALT1, BAZ2A, BCAS2, BCL2L11, BICDL1, BIRC5, BMP7, BMPR1B, BRCA2, BRIP1, BSG,
BTN3A3, CALR, CALU, CAMKMT, CANX, CAPNS1, CBFA2T2, CCND1, CCNI, CCNT1, CCNY, CD63, CD81, CDC42BPB, CDC42SE2, CELSR1, CENPB, CENPP, CFAP44, CFDP1, CHD7, CHD9, CLSTN2, CLU, CMIP,
CMSS1, CNOT10, CNTRL, COG4, COL4A5, COX6C, COX8A, CRIM1, CRK, CTSD, CUEDC1, CUX1, CYB561, CYRIB, DAAM1, DAD1, DCAF7, DHX9, DLC1, DNAJC22, DNM1L, DNMT3A, DPH6, DPY19L4, DSCAM,
DST, ECE1, EEF1A2, EEF1B2, EEF1D, EEF2, EEFSEC, EIF3H, EMP2, ENO1, EPRS1, ERBB3, ESCO1, ESYT1, ETFA, EXT1, FAF1, FAF2, FAM174B, FAM193B, FANCC, FANCI, FAU, FBXL17, FCHSD2,
FERMT2, FLNA, FNDC3B, FOXK2, FOXO3, FOXP1, FTH1, FTL, FZD6, GAN, GAPDH, GARNL3, GFPT1, GFRA1, GID8, GK5, GLCCI1, GLG1, GLYR1, GMDS, GMPS, GNA12, GNA14, GPATCH2, GPD1L,
GRB2, GREB1, GRINA, GSE1, GTF2IRD1, H3-3B, HACD3, HADHA, HDGFL3, HDLBP, HEATR6, HELZ, HERC1, HIP1, HIVEP3, HMCN1, HMGB1, HNRNPAB, HNRNPD, HNRNPF, HNRNPR, HSP90B1, HSPA5, IDS, IGF1R,
INO80, INPP4B, INSR, IQANK1, IQGAP1, ITGB4, ITGB6, JPT1, KANSL1, KRT80, KYNU, LARP4B, LGALS3BP, LOC112694756, LPP, LRIG1, LRPPRC, LUC7L, LY6E, MACC1, MACROH2A1, MAML3, MAP3K1, MAP3K20, MAP3K5,
MAPKAP1, MAU2, MBTD1, MCCC2, MCM4, MCM6, MCM7, MDM2, MEA1, MED13, MED13L, METTL16, MGMT, MGP, MINK1, MKI67, MMS19, MNAT1, MREG, MROH1, MRPL13, MRPS21, MRPS34, MRTFA, MSH2,
MTDH, MTHFD1L, MYDGF, MYO10, MYO19, MYO1B, MYO9B, MZT2A, N4BP1, NAV1, NAV3, NCKAP5, NCOA3, NDUFAF6, NEBL, NECAB1, NECTIN2, NEO1, NFATC2, NFIB, NLN, NME1, NMT1, NOTCH3, NPAS3,
NPEPPS, NPLOC4, NRIP1, NRP1, NT5C3A, NUBPL, NUCKS1, NUDC, NUDCD1, NUP107, NUP153, NUP160, NUP188, NUP214, NUP98, OAZ1, OPA3, P4HB, PABPC1, PAFAH1B1, PAN3, PARD3, PCED1B, PDAP1, PDIA6,
PDLIM5, PDS5A, PDSS2, PDXK, PERP, PFDN4, PFKFB3, PFKL, PIP4K2A, PKD1, PLEC, PMEPA1, POLG2, POLK, POTEF, PPDPF, PPIB, PPM1G, PPM1L, PPP1CA, PPP1R15B, PPP4R1, PRC1, PRIM2, PRKAR1B,
PRKCSH, PRKDC, PRKRIP1, PRPF3, PRR11, PRR14L, PSEN1, PSMC5, PTPN3, PTPRA, PTPRE, PTRH2, PUM1, QSER1, RAB10, RAB11FIP1, RAB31, RAD51C, RASSF8, RBL1, RBM6, RHOC, RNF10, RNF19A, RNF4,
RNFT1, RPL10A, RPL12, RPL15, RPL18, RPL19, RPL21, RPL26, RPL28, RPL30, RPL31, RPL32, RPL35, RPL35A, RPL37, RPL37A, RPL38, RPL39, RPL7, RPL8, RPLP0, RPLP1, RPLP2, RPS10, RPS11,
RPS12, RPS14, RPS15, RPS15A, RPS16, RPS17, RPS18, RPS19, RPS2, RPS21, RPS25, RPS27, RPS28, RPS29, RPS3, RPS5, RPS6KA3, RPS6KB1, RPS7, RPS9, RREB1, RRP1B, RTN4RL1, RUNX1, RYBP,
SAMD4A, SCAF8, SCAI, SCCPDH, SCFD1, SEC11A, SEMA3C, SEPTIN9, SERBP1, SERPINA2, SERPINA3, SETD5, SGCG, SH3BGRL, SH3RF1, SHISA9, SIDT1, SIK3, SIL1, SIPA1L3, SKA2, SLC1A5, SLC25A5, SLC4A7, SLC9A8,
SLCO3A1, SLX4IP, SMAD3, SMC4, SMIM14, SMURF1, SMURF2, SNX29, SORT1, SPTBN1, SPTLC2, SPTSSB, SQSTM1, SRGAP2, SSR2, ST14, STAU1, STX8, SUCO, SUPT20H, SVIL, SYCP2, SYNE2, SYTL2, TAF15,
TASOR2, TATDN1, TBL1X, TBL1XR1, TFDP2, TFF1, TFF3, THADA, THBS1, THOC1, THOC7, THSD4, TIAM1, TLK1, TMBIM6, TMED10, TMEM150C, TMEM65, TMPO, TMSB4X, TMTC2, TMX1, TNPO2, TOMM70, TOP1,
TP53BP1, TPD52, TPD52L2, TPM3, TPM4, TRA2A, TRAP1, TRAPPC12, TRIM25, TRIM37, TRPS1, TSEN2, TSPAN14, TTC28, TTC3, TUBA1B, TUBB, TUBD1, TUG1, TYW1, UBA1, UBA52, UBC, USP3, USP32,
VAPB, VCL, VCP, VKORC1, VKORC1L1, VMP1, WASF2, WDHD1, WWC2, XIAP, XPO1, XPO4, XRCC6, YWHAE, ZCCHC7, ZDHHC14, ZFHX3, ZFP36L2, ZFR, ZHX2, ZNF367, ZNF638, ZNRF1, ZNRF3, ZRANB3
